Organism: Homo sapiens
Source: Enrichr library LINCS L1000 Chem Pert
Set type: genes differentially expressed after treatment with a drug or compound
Resource: https://clue.io/

Up-regulated or higher (14):
ADAMTS8, AP1S1, ARHGAP19, ARHGAP22, BBS9, CCDC144A, CDK1, CROCCP3, DPYSL4, DSC3, EHD1, NR0B1, NR0B2, PLS1

Down-regulated or lower (23):
- ADSS2 (adenylosuccinate synthase 2)
- ALOX5AP (arachidonate 5-lipoxygenase activating protein)
- ARTN (artemin)
- ATP2B2 (ATPase plasma membrane Ca2+ transporting 2)
- ATP2B3 (ATPase plasma membrane Ca2+ transporting 3)
- C6orf47 (chromosome 6 open reading frame 47)
- CASP3 (caspase 3)
- CCDC106 (coiled-coil domain containing 106)
- CSTF1 (cleavage stimulation factor subunit 1)
- DBP (D-box binding PAR bZIP transcription factor)
- ERGIC3 (ERGIC and golgi 3)
- IMPDH1 (inosine monophosphate dehydrogenase 1)
- KLHL26 (kelch like family member 26)
- KRIT1 (KRIT1 ankyrin repeat containing)
- LPGAT1 (lysophosphatidylglycerol acyltransferase 1)
- NUP93 (nucleoporin 93)
- OPLAH (5-oxoprolinase, ATP-hydrolysing)
- PKLR (pyruvate kinase L/R)
- POLD4 (DNA polymerase delta 4, accessory subunit)
- RBM15B (RNA binding motif protein 15B)
- SLC37A4 (solute carrier family 37 member 4)
- TOMM70 (translocase of outer mitochondrial membrane 70)
- ZNHIT2 (zinc finger HIT-type containing 2)

Set: CPC019 VCAP 24H-BRD-K08777248-10.0
